Set: CPC006 HA1E 6H-np-001236-40.0
Species: Homo sapiens
Database: Enrichr library LINCS L1000 Chem Pert
Set type: genes differentially expressed after treatment with a drug or compound
Resource: https://clue.io/

Up-regulated or higher (25):
ALDOB, ANKRD12, APOE, ASRGL1, CASKIN2, CDH3, CEP97, CYP1A2, DICER1, EP300, ERG28, ERLIN1, HSPH1, IGHM, IL16, ITCH, JMJD7, LSM14A, MARS1, MELK, P2RY2, POLD4, PTK2B, SMC1A, TRIM13

Down-regulated or lower (38):
SMNDC1, GYG2, PRCP, CTTN, TMED10, CCHCR1, ZNF91, HLA-DMA, CCDC59, CHI3L1, KCNK5, AHNAK, CSNK2A1, LPGAT1, RGS2, HOXA11, C11orf71, PSMD9, AQP1, XPO7, FMO2, TCERG1, RAC2, BCR, CLDN7,
ARHGAP35, ZNF821, FUT6, GRN, CDKN2D, NR3C1, ATN1, ZNF862, PTPN1, ATP2B3, PPP2R5D, CEP135, ARID5B
